Organism: Homo sapiens
Source: Harmonizome dataset Tahoe Therapeutics Tahoe 100M Perturbation Atlas
Set type: drug perturbation
Association: gene-drug perturbation associations by differential expression of gene following drug perturbation
Measurement: gene expression by RNA-seq

Increased expression (100):
- VIM (vimentin)
- GAPDH (glyceraldehyde-3-phosphate dehydrogenase)
- LDHA (lactate dehydrogenase A)
- TAF1D (TATA-box binding protein associated factor, RNA polymerase I subunit D)
- HNRNPH1 (heterogeneous nuclear ribonucleoprotein H1)
- TOP2A (DNA topoisomerase II alpha)
- HSP90B1 (heat shock protein 90 beta family member 1)
- NPM1 (nucleophosmin 1)
- PABPC1 (poly(A) binding protein cytoplasmic 1)
- RPS12 (ribosomal protein S12)
- HSP90AB1 (heat shock protein 90 alpha family class B member 1)
- EIF1 (eukaryotic translation initiation factor 1)
- SMC4 (structural maintenance of chromosomes 4)
- OSMR (oncostatin M receptor)
- RPL26 (ribosomal protein L26)
- EIF2S2 (eukaryotic translation initiation factor 2 subunit beta)
- RAB10 (RAB10, member RAS oncogene family)
- ITCH (itchy E3 ubiquitin protein ligase)
- HNRNPC (heterogeneous nuclear ribonucleoprotein C)
- CALM1 (calmodulin 1)
- AKAP10 (A-kinase anchoring protein 10)
- PTMA (prothymosin alpha)
- RSRC2 (arginine and serine rich coiled-coil 2)
- MBNL1 (muscleblind like splicing regulator 1)
- DIAPH3 (diaphanous related formin 3)
- TAS2R14 (taste 2 receptor member 14)
- RPL12 (ribosomal protein L12)
- DERA (deoxyribose-phosphate aldolase)
- WAC (WW domain containing adaptor with coiled-coil)
- NFE2L2 (NFE2 like bZIP transcription factor 2)
- EIF4G2 (eukaryotic translation initiation factor 4 gamma 2)
- RTN4 (reticulon 4)
- CALU (calumenin)
- NUP58 (nucleoporin 58)
- DSCAM (DS cell adhesion molecule)
- COPB1 (coat protein complex I subunit beta 1)
- ARL6IP1 (ARL6 interacting reticulophagy regulator 1)
- DEK (DEK proto-oncogene)
- SMAD3 (SMAD family member 3)
- PPP6R3 (protein phosphatase 6 regulatory subunit 3)
- RPLP2 (ribosomal protein lateral stalk subunit P2)
- GOLGA4 (golgin A4)
- MARCHF6 (membrane associated ring-CH-type finger 6)
- TPX2 (TPX2 microtubule nucleation factor)
- SGO2 (shugoshin 2)
- RPLP1 (ribosomal protein lateral stalk subunit P1)
- CTNND1 (catenin delta 1)
- SMYD3 (SET and MYND domain containing 3)
- NAP1L1 (nucleosome assembly protein 1 like 1)
- SOD2 (superoxide dismutase 2)
- OLA1 (Obg like ATPase 1)
- KIAA1328 (KIAA1328)
- TNRC6B (trinucleotide repeat containing adaptor 6B)
- OGA (O-GlcNAcase)
- HSP90AA1 (heat shock protein 90 alpha family class A member 1)
- CENPE (centromere protein E)
- SEPTIN7 (septin 7)
- MAP3K20 (mitogen-activated protein kinase kinase kinase 20)
- PTGES2 (prostaglandin E synthase 2)
- AP3B1 (adaptor related protein complex 3 subunit beta 1)
- DYNC1H1 (dynein cytoplasmic 1 heavy chain 1)
- CANX (calnexin)
- CBFA2T2 (CBFA2/RUNX1 partner transcriptional co-repressor 2)
- DLG1 (discs large MAGUK scaffold protein 1)
- AHCTF1 (AT-hook containing transcription factor 1)
- SRSF11 (serine and arginine rich splicing factor 11)
- RPS13 (ribosomal protein S13)
- YBX3 (Y-box binding protein 3)
- NCEH1 (neutral cholesterol ester hydrolase 1)
- NAP1L4 (nucleosome assembly protein 1 like 4)
- FMNL2 (formin like 2)
- JMJD1C (jumonji domain containing 1C)
- IGF2BP2 (insulin like growth factor 2 mRNA binding protein 2)
- C6orf62 (chromosome 6 open reading frame 62)
- PTPN1 (protein tyrosine phosphatase non-receptor type 1)
- CEP295 (centrosomal protein 295)
- CCDC88A (coiled-coil and HOOK domain protein 88A)
- LRRFIP2 (LRR binding FLII interacting protein 2)
- SEPTIN2 (septin 2)
- RPL37A (ribosomal protein L37a)
- SPTBN1 (spectrin beta, non-erythrocytic 1)
- RACK1 (receptor for activated C kinase 1)
- ANLN (anillin, actin binding protein)
- RPL32 (ribosomal protein L32)
- SENP5 (SUMO specific peptidase 5)
- PRKDC (protein kinase, DNA-activated, catalytic subunit)
- PPP1R12A (protein phosphatase 1 regulatory subunit 12A)
- NUCKS1 (nuclear casein kinase and cyclin dependent kinase substrate 1)
- MYH9 (myosin heavy chain 9)
- ZCCHC7 (zinc finger CCHC-type containing 7)
- HNRNPA2B1 (heterogeneous nuclear ribonucleoprotein A2/B1)
- CKAP2 (cytoskeleton associated protein 2)
- BZW1 (basic leucine zipper and W2 domains 1)
- ATP1B3 (ATPase Na+/K+ transporting subunit beta 3)
- HIF1A (hypoxia inducible factor 1 subunit alpha)
- PPIG (peptidylprolyl isomerase G)
- ABCA5 (ATP binding cassette subfamily A member 5)
- APOLD1 (apolipoprotein L domain containing 1)
- TRA2A (transformer 2 alpha homolog)
- SLF1 (SMC5/6 complex localization factor 1)

Decreased expression (100):
PLOD2, SERPINE2, IGF2, DST, FTH1, TMSB10, PRKCA, ARHGEF28, CD44, BMPR2, PCED1B, HSPA5, KCNMA1, TRIO, PRR16, RIGI, PMEPA1, ZBTB20, TIMP1, SERPINE1, UACA, WARS1, ANGPTL4, AHNAK, NR3C1,
NDRG1, IER3, VEGFA, PKM, FMN1, TANC2, PRSS23, ITGB4, SDCCAG8, SEMA3C, ASAP2, NR4A3, MTHFD1L, TIMP2, DENND5B, RAI14, HMGA2, MYO10, FAM3C, PTPRK, BICD1, ZC3HAV1, CAMK4, EGR1, LRRC49,
TBC1D8, NALCN, AGAP1, ANKRD11, SPOCK1, TRAK1, DOCK9, SLC38A2, NEDD4, TRPC1, COL5A1, ACTG1, CLEC2D, INTS6, LAMA5, CYTH1, MAP1B, DSE, HLA-C, CD55, DDX60, TOP6BL, RNF213, CEMIP2, ZMYND8,
ZNF438, SDK1, PLEC, PLAUR, NBAS, LAMB1, TNS3, SPDL1, EP400, PARP8, DPYD, PODXL, PAG1, CDH4, CARMIL1, YWHAZ, SVIL, LATS2, RBMS1, LOXL2, IL6ST, EXT1, EIF4G3, OPTN, DYNLRB1

Gene set: Clopidogrel_SW 1271
Clopidogrel perturbation in SW 1271 cell line (Tahoe Therapeutics)
